# CPC006 MCF7 24H-bms-754807-10.0

Organism: Homo sapiens
Source: Enrichr library LINCS L1000 Chem Pert
Set type: genes differentially expressed after treatment with a drug or compound
Resource: https://clue.io/

Up-regulated or higher (91):
ABCC5, DNAH6, FDFT1, LSM14A, ITGB2, JAG2, NVL, FRMPD1, SKIC2, BLK, FOXI1, PTK2B, IQGAP1, TCTA, CD209, EIF1AX, ADCYAP1, TMEM230, CCNA2, SPAG7, BTF3P11, HLA-DRA, COMMD8, GRIN1, RAD50,
DUSP22, CCR9, CDKN2D, AOX1, CALU, CEP104, BLCAP, TAF1A, FBXO11, EI24, WSB1, H2BC4, CLEC4A, EBP, BRD3OS, FCER1G, CYLD, CFH, GAR1, ARID5B, ADD3, BMP7, EXD3, CTNNAL1, KBTBD11,
AMDHD2, MARS1, GCLC, CACNA1A, BHLHE40, CASQ1, CAMK2B, AMACR, CALM1, CASP6, ABI2, APOE, AGK, PNP, MISP, GNL3L, CXCR5, COIL, FUBP1, CD47, GGCX, FOXC2, SYK, H2BC8, LHCGR,
CAPN1, RAC2, ADCY9, APOC1, UBQLN2, CAV2, ATP6V1C1, ATP2B3, FERMT2, KCNK5, AK2, RELB, LAP3, ETV2, SLC25A13, SMC1A

Down-regulated or lower (157):
ABHD2, ABHD8, ACOT13, ACTA1, ACTB, ADAM5, ADCY1, ADGRE3, AGK, ALAD, ALOX12, ALOX12B, AMBRA1, AMD1, AMH, ANKHD1, ANKLE2, ANKRD12, ANKRD27, ANO10, ANXA3, ANXA5, AP4S1, APAF1, APP,
APPBP2, ARF1, ARHGAP26, ARHGDIB, ARL1, ARMC8, ARNT, ARSB, ASB1, ASNS, ATP6V1D, ATP8B4, BCAR3, BCL6, CALR, CASKIN2, CCT5, CD47, CD84, CD86, CDC123, CDC14A, CDC16, CDH18, CDK10,
CDKL5, CENPA, CES3, CETP, CFLAR, CHST3, CLDN9, CNOT4, COL4A3, COL4A6, COL5A1, COX7C, CPA2, CSNK1A1, CTDP1, CYP2C9, DAXX, DBN1, DCAKD, DDOST, DDR1, DEGS1, DLK2, DLX4, DNAJC9,
DSCC1, DUSP3, DYNLL1, ECEL1, EED, EGFR, EIF4EBP1, EIF4G1, ELMO1, EPS8L2, ERI2, FBXW4P1, FERMT2, FGF18, FKBP15, FLJ11292, FOLH1, FRAT1, FRAT2, FUBP1, FUT2, FXR1, FXYD3, FXYD5, GABPB1,
GABRG2, GAS7, GFI1B, GHR, GK, GMIP, GML, GMNN, GNAS, GNB3, GORASP2, GPATCH3, GPLD1, GPX7, GRIA2, GRK3, GTF2A1, GUCA2B, GUCY1A2, H2AC6, H2AC8, H2AZ2, H2BC5, H2BC9, HAL,
HAMP, HNRNPC, IL1B, ITGB5, KEAP1, KIFBP, KRTAP9-9, LAGE3, LSR, MAP4K4, MAPK13, MROH9, MYL9, NENF, NIBAN1, PAFAH1B3, PAK4, PRUNE1, PSME2, PTPRC, SACK1E, SATB1, SNCA, STAT5B, TFDP1,
TGFBR2, TIMM17B, TIMM9, TOR1A, TRAM2, WASF3, ZC2HC1C
